Gene set: systemic juvenile idiopathic arthritis (sJIA) (enthesitis-related) DOID-848 human GSE21521 sample 575
Species: Homo sapiens
Database: Enrichr library Disease Perturbations from GEO
Study: GSE21521
Set type: genes differentially expressed in disease samples or models against controls
Resource: http://www.ncbi.nlm.nih.gov/geo/

Up-regulated or higher (322):
AASS ABCD2 ACRBP ADAMDEC1 ADORA3 AK5 AKAP19 ALOX12 ANKRD22 ANOS1 ANXA5 APEX2 APOBEC3A ASRGL1 ATP2B1-AS1 B3GAT1 BACE2 BATF2 BCKDK BCL10 BCORP1 BEND2 BEST1 BEX3 BLVRA
BST2 C9orf72 CA2 CAVIN2 CBR3 CCL2 CCL3 CCL8 CCNA1 CCR3 CD163 CD83 CD8B CES1 CH25H CHN1 CLC CLEC1A CLEC1B CORO2B CPA3 CPED1 CPVL CRNDE CTNNA2
CXCL10 CXCL2 CXCL3 CXCL8 CXorf58 CYP27A1 DDX3Y DGKK DHX58 DNAAF11 DSC1 DYSF EGF EGR1 EGR2 EIF1AY ELMO1 ELOVL7 EREG ERICH3 ERRFI1 ETV7 FAM110C FAM224B FAM81B
FAS-AS1 FBLN5 FCER1A FCGR1A FES FGF7 FKBP1B FN3KRP FNIP1 FOLR1 FOS FOSB FOXN2 FST FZD6 GADD45B GASK1B GATA2 GBP1 GBP1P1 GCM1 GCSAML GGTA1P GJB6 GNAZ
GNG2 GPR34 GRHL1 GUCY1A1 GUCY1B1 H1-0 H1-2 H2AC11 H2AC18 H2AC19 H2AC8 H2BC10 H2BC12 H2BC12L H2BC21 H2BC4 H2BC5 H2BC8 H2BC9 H3C10 HDC HERC5 HESX1 HGD HLA-DPA1
HLA-DPB2 HLA-DRB4 HRH4 HSPA1B ICAM1 IDI2-AS1 IDO1 IER3 IFI6 IFIT2 IFIT3 IL1B IL1R2 IL4 IRS1 JUN JUNB JUP KBTBD12 KCNJ2 KDM5D KIF21A KIR2DL1 KIR2DL2 KIR2DL4
KIR2DL5A KIR2DS1 KIR2DS2 KIR2DS5 KIR3DL3 KIT KLHDC7B KLHDC8B KMT2E-AS1 LAMP3 LAP3 LDOC1 LGR6 LINC00189 LINC00528 LINC01088 LINC01410 LINC01424 LINC01465 LINC01560 LINC02915 LIPC LOC100130458 LOC100287015 LOC100289251
LOC100505956 LOC100506075 LOC100506979 LOC100507025 LOC101927851 LOC153684 LOC154761 LOC158402 LOC286087 LOC348162 LOC613266 LOC645984 LPAR4 LTBP1 LUM LYPD6B MAP3K7CL MAPK13 MGLL MICU1 MID2 MIR646HG MIX23 MLH3 MMD
MMP10 MOP-1 MS4A2 MTUS1 MXRA7 MYL4 NAP1L2 NAP1L3 NAT8B NEXN NFKBIA NFXL1 NINJ2 NLK NLRP3 NPTX1 NR4A2 NRN1 NSMCE3 NTNG2 NUDT11 OASL ODC1 OR2A9P OR7D2
OSCAR P2RY12 PALLD PBX1 PCDH9 PCSK1N PDLIM1 PF4 PF4V1 PGBD4 PLA1A PLCD4 PLEK PLOD1 PMAIP1 PODXL POMZP3 PPP1R15A PRKAR2B PROS1 PRSS2 PTGS2 PTX3 RADX RAI2
RARA-AS1 RASGEF1B RBM23 RCAN2 RHEX RHOBTB1 RNF150 RNF19B RPRM RPS4Y1 RTP4 SAMD9L SAMSN1 SAXO2 SEC14L5 SERPING1 SIGLEC1 SIGLEC16 SLAMF8 SLC10A3 SLC12A7 SLC38A11 SMIM10L2B SMYD3 SNORA21
SNORA28 SP4 SPA17 SPARC SPINK2 SPMIP5 SPOCK1 SRGN SVOPL TAFA1 TDRP TEKT4P2 TFEC TGFBI THBS1 TMEM140 TMEM158 TMEM255A TMEM45A TNF TNFSF4 TRBV27 TREML1 TRIM21 TRIM48
TRIM51 TSNAXIP1 TTTY15 TUBB1 TWIST1 TXLNGY UBE2L6 USF1 USP9Y UTS2 UTY VPREB3 VSIG4 VSTM1 WARS1 WASF3 WDR5B ZFP36 ZNF132 ZNF185 ZNF532 ZNF610

Down-regulated or lower (278):
ST20, FREM3, MST1L, CDCA8, GMNN, LOC646014, PPARGC1A, LOC100506266, ERMP1, YEATS2, KRT1, LRRC69, RNF182, SLC25A20, KIF18B, KL, IGLV1-36, FCGR3A, LOC100131993, ADA, OVOS2P, SHISA2, SH3RF3, CCDC125, CLEC5A,
LOC642236, EPHA1-AS1, ZNF813, LINC01355, ETFDH, LOC100505608, IGHV1-69, TDRKH, SYNE4, BTG2-DT, WHAMMP3, DEFA4, PDK4, DEFA3, LOC100506360, CENPA, LOC100506354, IGHV3-48, LOC101928767, MGC16384, C5orf34, IL18RAP, SCG5, LCN2, NANOG,
SLC22A16, LOC100287927, TPX2, CCDC183, FAM93B, RRN3P3, LOC101928307, LOC100133130, LOC100505808, FCRL5, LINC00260, FAM184A, IGHG2, COLQ, CHI3L1, KANSL1, TOP2A, SHCBP1, FAM30A, MIR4453HG, PKD2, FDPSP2, LOC654342, IGLV1-44, HBG2,
LINC00865, PZP, LOC100510649, KRT23, ANO5, LINC00540, CPA5, CXCL1, SNHG28, HLA-DQB1, LOC100506691, IGSF11, LOC100507100, SLPI, TAF5LP1, EML6, MPPED2, MYO5C, KLRC3, CLHC1, LOC100130429, HPR, IGLV@, OLFM4, DDX55,
SPTSSB, SLFN13, LOC729218, SIGLEC5, EPB42, GYPB, ODAD1, GOLGA2P7, IGHG4, GZMK, SCGB3A2, LOC100506501, IGHV3-23, ANXA3, LILRA4, SIRAL2, LOC100288656, TDRD12, PEG10, SELENBP1, UHRF1, CUTALP, LOC100131564, ANKLE1, TMEM52B,
LOC100289465, CAV1, FOLR3, ARHGAP11A, ZNF600, TSIX, SERPINF1, COA7, CEACAM8, IGSF9B, SCGB3A1, HP, GDPD3, PRRG1, LOC100510495, ZNF529-AS1, PLCXD1, JPX, ZNF589, LINC01530, CYP4F3, HBD, ARL17B, COL5A3, HBB,
BUB1B, ALAS2, TNFRSF17, LOC100510678, S100P, TMEM185AP1, MIRLET7D, PEX6, BEGAIN, IGLV1-40, LINC01002, KRTCAP3, CENPK, ECRG4, CPT1A, LINC00622, CMTM8, TMEM138, COL5A2, PROM1, HOXC4, CENPS, SLC4A1, CTBP1-AS, DPPA4,
ATP8A2, RRM2, LOC284513, MSS51, MAP7D2, NCAPG2, LINC00996, TNNT1, DYNLT5, HERC2P3, HBA1, WASH5P, ASAP1-IT2, GAS6-AS1, CAMP, EIF3C, CKAP2L, AHSP, NLRP7, LTF, LOC100130691, CRYBB2, SERPINB10, PLAC8L1, KLRC1,
LOC283454, LOC285835, FAM229B, C6orf147, RRN3P1, SMIM17, HCG27, IGLC7, MIR646HG, IGLV2-23, SLC22A5, WEE2-AS1, CRISP3, ADAM1A, CCN2, SLC16A1-AS1, LOC100128868, RNASE3, CD160, FAM209B, CLEC4C, DKFZP667F0711, LOC283788, C3orf52, OR52K3P,
CEACAM6, HCN3, LOC100506245, ENOSF1, XIST, HMMR, OLR1, RBM6, ANP32A-IT1, IGLV2-11, MAP3K15, ZG16B, TTC21B, DDB2, ROBO3, COL24A1, FAAH2, CHIT1, CUX2, LOC283713, SLC28A3, PALD1, KIF11, OR10A4, HBM,
LOC101928324, IGKV3-20, TMEM132C, NLRP2, ROBO1, HLA-DPB1, GOLGA6L5P, ANKRD36BP2, LOC100506100, PASK, ANKDD1A, RPA4, SNCA, EOLA1-DT, TYMS, MYL6B, MROH8, ICAM4, ZNF883, ZFP57, NPIPB5, DNAJC28, LRRC36, LOC100996286, LOC100131541,
PICSAR, ALDH8A1, FAM47E
